Gene list: Clomipramine
Species: Homo sapiens
Database: Enrichr library LINCS L1000 Chem Pert Consensus Sigs
Set type: genes differentially expressed after treatment with a drug or compound
Resource: https://maayanlab.cloud/sigcom-lincs/#/Download

Up-regulated or higher (245):
TNFAIP6, DPYSL3, CRABP2, TMEM158, COMMD3, IL1RN, SPHK1, ACKR3, ARFGAP3, DUOX2, COL14A1, SLC38A6, BHLHE41, DDIT3, SLC2A6, HMOX1, NUPR1, FADS2, FDFT1, CCN5, IL13RA2, HMGCR, XPOT, DBI, KLK8,
PCYT2, DYRK3, FAP, F13A1, DPYD, IDI1, EPS8L1, CLEC2B, AHNAK2, WDR19, APOA1, UGDH, CEACAM5, ZMIZ1, CCN3, MGAT4B, KYAT3, SHISAL1, SOD2, FASN, THBS2, ACVR1, QPRT, GAS1, PHLDA2,
SQLE, PER3, ACBD3, HSD17B7, LMO4, LY96, RDH11, CYP3A5, IL1R1, CDR2, SULT1C2, CPVL, CCNG2, YIF1A, CD52, SREBF1, MCUB, SLC17A5, RAB33A, MMP7, VCAM1, ARMCX1, NSDHL, RRAGC, TBL2,
GNPDA1, CYP1B1, ARHGEF3, MSMO1, EBP, HPGD, FDPS, CCL18, ACSL3, CDC25B, CALML5, SLC16A6, CBLB, ANKRD10, CFI, PTGIS, CTNS, GNG11, SERP1, GPNMB, SCD, KDELR3, ANKRD28, MEIS2, DMBT1,
NRP1, TMEM165, RRAGD, E2F2, ZNF750, ARL1, AURKB, SC5D, SPRR2B, GBP2, LRRC32, UAP1L1, CYP51A1, ICAM1, TFPI, FST, PLTP, PPL, CCN4, TYRP1, CRNN, NDFIP1, NOTCH2, PSCA, ERG28,
PRSS3, DHCR24, GOLT1B, ZHX2, COBLL1, DHCR7, NEU1, COMP, SEC23IP, CCND1, MYO1D, VEGFC, CXCL3, SH3BP5, CSTB, SPRY1, SQSTM1, CRIP1, IFI30, SULF1, ACP5, SCEL, LPIN1, ARL4C, F5,
LDLR, FAM114A1, LSS, THBS3, IFT57, KRT1, ADAMTS1, PANK3, FADS1, MYB, FUCA1, CRIP2, WIPI1, SLIT3, LZTFL1, GNAI1, NMI, TPSAB1, HMGCS1, IFI16, LMO3, TNC, CXCL2, PTX3, KRT15,
S100A2, LAMTOR3, CRCT1, TRIB3, AMDHD2, CIB1, CCL2, GUCY1B1, IGFBP5, MVD, TM4SF1, BHLHE40, S100A7, FBN1, CHI3L1, PDXDC1, CDK4, CTSK, DOCK9, CLGN, TM4SF4, KLK10, PSMG1, EMP3, TRPS1,
ATP2B1, EVI2A, SERINC5, SAR1B, ACAT2, RUFY1, NFATC4, TRAPPC3, DOK5, GALNT7, ZBED2, HMGA2, GALE, PDE1A, SEC24A, MOCOS, CFB, SLURP1, VAT1, SH3TC1, ALCAM, FTH1, DCN, CTSA, INSIG1,
GPSM2, TMEM45A, CD34, PI3, SREBF2, TWF2, SPON2, LUM, TPSB2, NPC1, NDN, SEC24D, DPP4, EMP1, TGM3, TCEA1, FGFBP1, ROBO1, PLEKHM1, IDH1

Down-regulated or lower (249):
A2M ABCA8 ABCG2 ABL1 ACAT1 ACTA2 ACTB ADA2 ADCY1 ADCY7 ADM AGRN ALDH2 ALOX5AP AMOTL2 ANKRD1 ANKRD11 AOC1 APLP2 APOD AQP1 ARID5B ASRGL1 ATP1A2 ATP1B1
AUTS2 AZU1 BAG3 BAMBI BCL3 BDNF BEX1 BNIP3 BTG1 CA2 CALCA CAMK2N1 CAPN6 CAPNS1 CASP2 CCL5 CCN1 CCN2 CCND3 CD81 CD99 CDC42SE1 CDH1 CEMIP2 CHORDC1
CITED2 CLDN10 CLU COCH COL4A5 COL4A6 COLGALT2 CRYAB CS CSRP2 CST3 CST7 CTSW CX3CR1 CXCL14 CYP24A1 CYTL1 DDB2 DKK1 DNAJA1 DNAJB1 DNAJB4 DST DYNC1LI2 EEF1A2
EFHD1 EIF2S3 EIF5A EPCAM F3 FAM13A FAT1 FBP1 FCER1G FCGBP FGF1 FGF9 FILIP1L FLT3 FN1 FOSB FYB1 GABARAPL1 GADD45A GADD45B GALC GGH GLG1 GNLY GPI
GPM6B GYS1 GZMK HCLS1 HEY1 HLA-DQA1 HLA-DQB1 HNRNPA1 HOXB6 HSP90AA1 HSPA1A HSPA2 HSPA5 HSPA6 HSPA8 HSPB8 HSPD1 HSPH1 ID1 ID2 ID3 IER5 IFI27 IGFBP2 IKZF1
IL7R ISCA1 ITGAM ITM2C JUN KLF10 KRT18 KRT7 KRT81 LAPTM5 LGALS3BP MAP2K6 MARCKSL1 MATN2 MBNL2 MCM5 MFAP3L MLLT11 MMP9 MOAP1 MPO MSMB MSX1 MT1F MT1M
MYLIP NDRG1 NDRG2 NEDD9 NEFH NELL2 NES NKG7 NLGN4X NRN1 NRXN3 NUP210 NUTF2 NXT2 OBSL1 OGDHL OLFM1 OLFML2A OPN3 OXA1L OXTR PADI2 PALLD PARM1 PBLD
PDE4D PFKFB3 PFN2 PIK3R1 PLAC8 PLEKHB1 PLK2 PLP1 PLS3 PMP2 PON2 PPM1D PRF1 PRPS1 PSG5 PSTPIP2 PTCH1 PTP4A1 RELN RGCC RHOB RNASET2 RSRC2 RTN1 S100B
SACS SALL1 SAT1 SCGB2A1 SELENOW SEMA5A SERPING1 SESN1 SIK1 SLC15A2 SLC16A4 SLC27A2 SLC2A1 SMARCA2 SMURF2 SMYD2 SOCS2 SORL1 SPATA20 SPP1 SPRED2 STK17A SUPV3L1 SYNM TARP
TGFA TICAM1 TIMM22 TMEM14A TMEM176A TMEM176B TMEM255A TOB1 TRIM22 TSC22D2 TSPAN13 TSPAN7 TUBB2A TUBB2B TXNIP VAMP1 WFS1 WIF1 WSB2 ZCCHC8 ZIC1 ZMAT3 ZNF274 ZWINT
